CRCGN017_MCF10A.WT.HP_24H:L19
Homo sapiens, Harmonizome dataset Carcinogenome Chemical Perturbation Carcinogenicity Signatures

cyclosporin-a 97.79 um perturbation at 24 h in MCF10A.WT.HP (Carcinogenome)

Set type: small molecule perturbation
Association: gene-small molecule perturbation associations by differential expression of gene following small molecule perturbation
Measurement: gene expression by L1000 assay

Increased expression (176):
NUCB2, ST3GAL5, MTHFD2, GLRX, RPN1, SLC35B1, GFPT1, SSR3, CASP2, WFS1, AARS1, PYCR1, SIRT3, DNAJB9, PECR, EDEM1, PHGDH, SLC1A4, CARS1, TRIB3, SLC37A4, NLRP4, FICD, HBA1, NOSIP,
RBKS, UFM1, WASF3, DNAJC10, GARS1, HERPUD1, IFT88, ATRAID, TIMM17B, CYP11B2, PDIA6, UGDH, MINDY1, TMED10, KDM5D, SSR4, ASNS, MANF, TMEM214, ARHGEF2, IL17RA, SQSTM1, TIMM10B, SLC2A10, RNF103,
TXNDC15, POGLUT1, GRB10, LOC128125814, PCK2, ATP1B2, LETMD1, EIF1AY, TRAPPC6A, P4HA2, EIF2AK3, SLC35F6, STT3A, USP9Y, SYNE3, WHR1, TMED2, PADI2, MAN2A1, HHIPL2, MAGT1, RBBP5, PSENEN, OARD1, FKBP14,
SPDEF, PPIB, RCN1, ACOX2, CCPG1, CANX, SH3YL1, RABAC1, DAD1, LOC124900388, EIF4EBP1, CKAP4, UTY, FNDC4, SLC27A5, ACSM5, VCAN, MAP2K5, BBC3, MDM4, ATF4, NUDT13, COPG1, PRSS23, SLC25A13,
CEBPG, SCCPDH, USH1C, RGN, MYOZ3, TMEM80, TERF2IP, SLC33A1, NLK, CCNT1, MYO9A, IFRD1, CRABP1, PREB, METTL25B, MAPKAPK2, SLC1A5, ANKRA2, GATA3, TMED9, LBP, HBB, ZNF195, CWF19L1, CYB561,
ELAVL3, TARS2, SEC61B, CYP27B1, PRKCQ, THADA, AKTIP, PRR7, ZMYM2, CYP2R1, TM9SF2, CCDC71, PLCB4, SLC67A1, DNAJC12, DYNC2LI1, FKBP11, LOXL1, INHBE, SRPRB, UNC50, SIL1, MYBPH, CHPF, HOOK1,
GORASP2, WIPI1, SRP19, APOE, PGM3, SLC25A20, PKIG, GGPS1, CGREF1, CXCL12, FYN, MYDGF, PDIA4, SERP1, SLC39A14, EIF3E, ADA, RNF122, RNF128, ITM2C, HDLBP, B4GALT7, CLDN6, ACAD10, CCL16,
HSD17B3

Decreased expression (125):
- NUP85 (nucleoporin 85)
- KRT14 (keratin 14)
- DCK (deoxycytidine kinase)
- CCT5 (chaperonin containing TCP1 subunit 5)
- SMNDC1 (survival motor neuron domain containing 1)
- BACE2 (beta-secretase 2)
- MAPKAPK3 (MAPK activated protein kinase 3)
- TUBA4A (tubulin alpha 4a)
- NUP93 (nucleoporin 93)
- AKT1 (AKT serine/threonine kinase 1)
- MYBL2 (MYB proto-oncogene like 2)
- FPGS (folylpolyglutamate synthase)
- TK1 (thymidine kinase 1)
- CDR2L (cerebellar degeneration related protein 2 like)
- SMC1A (structural maintenance of chromosomes 1A)
- INPP4B (inositol polyphosphate-4-phosphatase type II B)
- CAB39 (calcium binding protein 39)
- SNX7 (sorting nexin 7)
- NELFCD (negative elongation factor complex member C/D)
- YAP1 (Yes1 associated transcriptional regulator)
- HS2ST1 (heparan sulfate 2-O-sulfotransferase 1)
- TRIP13 (thyroid hormone receptor interactor 13)
- ASF1B (anti-silencing function 1B histone chaperone)
- MAP7D1 (MAP7 domain containing 1)
- ZNF185 (zinc finger protein 185 with LIM domain)
- GPN2 (GPN-loop GTPase 2)
- CDC20 (cell division cycle 20)
- CCNA2 (cyclin A2)
- UBA1 (ubiquitin like modifier activating enzyme 1)
- GINS3 (GINS complex subunit 3)
- POLE2 (DNA polymerase epsilon 2, accessory subunit)
- HSPB1 (heat shock protein family B (small) member 1)
- OXSR1 (oxidative stress responsive kinase 1)
- PISD (phosphatidylserine decarboxylase)
- CSTF2 (cleavage stimulation factor subunit 2)
- MRPS2 (mitochondrial ribosomal protein S2)
- LOC100533997 (MAGEA10-MAGEA5 readthrough)
- RAD51C (RAD51 paralog C)
- AURKB (aurora kinase B)
- TAX1BP3 (Tax1 binding protein 3)
- PUDP (pseudouridine 5'-phosphatase)
- MICALL1 (MICAL like 1)
- STMN1 (stathmin 1)
- AURKA (aurora kinase A)
- DHX15 (DEAH-box helicase 15)
- FIRRM (FIGNL1 interacting regulator of recombination and mitosis)
- TUBB6 (tubulin beta 6 class V)
- RPA3 (replication protein A3)
- SUV39H1 (SUV39H1 histone lysine methyltransferase)
- POLA2 (DNA polymerase alpha 2, accessory subunit)
- SLC25A5 (solute carrier family 25 member 5)
- AMDHD2 (amidohydrolase domain containing 2)
- BCL7B (BAF chromatin remodeling complex subunit BCL7B)
- MAGEA1 (MAGE family member A1)
- MVP (major vault protein)
- CRYZ (crystallin zeta)
- LLGL2 (LLGL scribble cell polarity complex component 2)
- UBE2A (ubiquitin conjugating enzyme E2 A)
- HEATR1 (HEAT repeat containing 1)
- TAC4 (tachykinin precursor 4)
- FASTKD5 (FASTK mitochondrial RNA regulator 5)
- LBR (lamin B receptor)
- GTF2A2 (general transcription factor IIA subunit 2)
- TATDN2 (TatD DNase domain containing 2)
- ALDH1A3 (aldehyde dehydrogenase 1 family member A3)
- LOC124905557 (eukaryotic translation initiation factor 1A, X-chromosomal)
- CDC45 (cell division cycle 45)
- EIF3B (eukaryotic translation initiation factor 3 subunit B)
- CD320 (CD320 molecule)
- CSAG2 (CSAG family member 2)
- YWHAQ (tyrosine 3-monooxygenase/tryptophan 5-monooxygenase activation protein theta)
- LHX1 (LIM homeobox 1)
- PSMC1 (proteasome 26S subunit, ATPase 1)
- MGA (MAX dimerization protein MGA)
- TM9SF3 (transmembrane 9 superfamily member 3)
- NUDT1 (nudix hydrolase 1)
- MAP3K6 (mitogen-activated protein kinase kinase kinase 6)
- SFTPD (surfactant protein D)
- MAGEA12 (MAGE family member A12)
- KIF20A (kinesin family member 20A)
- UQCR10 (ubiquinol-cytochrome c reductase, complex III subunit X)
- MRPL58 (mitochondrial ribosomal protein L58)
- NUP153 (nucleoporin 153)
- EXOC3 (exocyst complex component 3)
- IGFBP7 (insulin like growth factor binding protein 7)
- HAT1 (histone acetyltransferase 1)
- MRPS17 (mitochondrial ribosomal protein S17)
- LSM6 (LSM6 homolog, U6 small nuclear RNA and mRNA degradation associated)
- MCMBP (minichromosome maintenance complex binding protein)
- CBX1 (chromobox 1)
- ADRB2 (adrenoceptor beta 2)
- PES1 (pescadillo ribosomal biogenesis factor 1)
- FLNA (filamin A)
- FASTKD3 (FASTK mitochondrial RNA regulator 3)
- MAGEA2B (MAGE family member A2B)
- CRLF3 (cytokine receptor like factor 3)
- POLR1A (RNA polymerase I subunit A)
- CCNF (cyclin F)
- MRPS7 (mitochondrial ribosomal protein S7)
- VRK1 (VRK serine/threonine kinase 1)
- PPP6R1 (protein phosphatase 6 regulatory subunit 1)
- SLIT2 (slit guidance ligand 2)
- MED17 (mediator complex subunit 17)
- NSDHL (NAD(P) dependent 3-beta-hydroxysteroid dehydrogenase NSDHL)
- RNASE7 (ribonuclease A family member 7)
- SPC25 (SPC25 component of NDC80 kinetochore complex)
- BAG3 (BAG cochaperone 3)
- NELFB (negative elongation factor complex member B)
- TAB2 (TGF-beta activated kinase 1 (MAP3K7) binding protein 2)
- HIF1A (hypoxia inducible factor 1 subunit alpha)
- CAV2 (caveolin 2)
- HPS6 (HPS6 biogenesis of lysosomal organelles complex 2 subunit 3)
- CAPZA1 (capping actin protein of muscle Z-line subunit alpha 1)
- TRNAU1AP (tRNA selenocysteine 1 associated protein 1)
- FAM193A (family with sequence similarity 193 member A)
- FPGT (fucose-1-phosphate guanylyltransferase)
- CHAF1B (chromatin assembly factor 1 subunit B)
- PPP1R8 (protein phosphatase 1 regulatory subunit 8)
- NLRP2B (NLR family pyrin domain containing 2B)
- EIF4H (eukaryotic translation initiation factor 4H)
- NCAPD2 (non-SMC condensin I complex subunit D2)
- NCS1 (neuronal calcium sensor 1)
- ZNF557 (zinc finger protein 557)
- SLC10A3 (solute carrier family 10 member 3)
- SAP30BP (SAP30 binding protein)
